# MRGPRF knockdown 96h HEPG2

Organism: Homo sapiens
Source: Enrichr library L1000 Kinase and GPCR Perturbations
Set type: genes differentially expressed after knockdown, knockout, mutation or overexpression of the named gene
Resource: https://clue.io/

Up-regulated or higher (300):
WDR7 FGF21 NMUR1 CCDC144A ICOSLG TUSC2 CIITA INSL5 CD1C USP46 TBL1Y ATN1 GTPBP4 TRIM25 ATG12 IGHG1 UBE2B NGF FAM215A GJA5 PBOV1 AP5Z1 RBM15 HCG9 TNNI3
FAM182A CCZ1 MZB1 DRICH1 DYM MROH9 MINDY2 CACNA1E ZNF224 GPR4 SLC25A21 GPLD1 DOCK3 OSBPL7 TLR2 ANKS1B STAG3L1 DLGAP1 NTM CAMK2A NEUROG1 PNLIPRP2 MFNG FKBP1A SYNPO2L
ZNF606 HYDIN DENND2A SLC10A1 WDR73 RBFOX1 MBTD1 LAMB4 ZNF174 RSU1 ZNF821 RFX1 SLC49A3 RAX DAB1 CDKL5 DHX34 LAMA1 PHF21A QPCTL RPAP3 TRIM31 TBXA2R SRRT CYP2D6
LOC647070 NR2C2 OPRD1 EFCAB11 XIAP ZNF440 ZNF287 MYH11 ALDH7A1 B3GALT5 LCN2 GRM5 WAC CTNNBL1 MAGIX GATC IL12RB1 THAP9 MAST1 TOX4 RASGRF1 SMAD2 KIF5A GTF3C1 PROX1
CYP2F1 DUS2 H4C13 NLK NLGN3 SNW1 MAPK8IP1 CHKA IGLJ3 F9 PI15 RANGAP1 CNTNAP3B ZNF322P1 MYH7B ZSCAN9 ITGA5 IGLL1 APAF1 AKT2 MMP17 MAPKAPK5-AS1 ORC4 PSMC4 CD37
ZNF770 SUPT6H SOX1 FGFR1 NOP16 PPBPP2 BRCC3 CCDC40 EPB41L4A-DT ZNF471 LPAL2 FRAS1 HIGD1B RAB5A DIPK2B GIMAP4 AJAP1 PIAS2 AZGP1 SETDB1 RGS7 KLHL35 FAM204A PDE6A GNG12
TDG PIGL H1-2 CSF1 WNT3 SLC1A3 CAV3 MEX3C PTGES3 KIAA0509 POU6F2 GTF2H2B DNM1 DUSP21 OR3A1 ELOVL5 PNMA3 ADGRB3 LOC100130331 PDX1 FAM90A1 TLX2 DLG2 IL9R ELP6
HCRTR2 NPM1 TEX41 KCND3 ERN1 FANCF TP73 LLPH LTB4R TIPRL PABPC1 ZNF613 LMAN1L THAP3 C10orf95 ZNF334 FYN CYSLTR1 PLIN2 CAT PPARA LINS1 ZNF226 PGAP4 SIX5
FGF8 B9D2 TSFM MT1M DDX27 PRKAG2 ABCG1 FKBP4 TRIT1 OR7C1 ZNF408 ZFAND3 UPF1 TNFRSF8 PAPPA2 CSH1 ATP8B3 ABL2 CASP4 CSHL1 AQP6 MSMB CHAT SNRPD1 RAD52
TRPV5 AAR2 HHLA2 SPTBN1 PKD2L2 ACOX1 DSTNP2 LOC100507164 FLJ42627 ACVR2A OTOR SYT12 MCM3AP IL33R ADRA1B EPN2 GPR68 C8G CGGBP1 PMFBP1 PTPRN2 ATP1A2 ZNF839 NXPH4 EEF1A1
NPAS2 MLLT1 RGS20 RUNX1T1 MYLK3 KCNK10 LOC100131298 GJA3 MED25 PDZRN4 GEMIN2 MRTO4 HSPA4 PPY2P FLJ20712 KLK15 CNGB1 GALR2 SQOR CRHR1 MASP2 GDNF GPR75 CLASRP LOC220077
DDR1-DT PTTG1IP KCNQ2 PRSS21 YEATS2 BRSK2 PPP1R37 C2CD2L ACVRL1 EDNRB KIR2DS4 RUFY3 TPD52 B3GALT1 CDK13 EFHC2 ST8SIA5 TMEM11 CENPM SLC22A1 MYH15 SCRT1 HADHB TNN ROCK1

Down-regulated or lower (300):
ACKR2, ACTR1B, ADAM28, ADGRE5, AKAP11, AKTIP, ANGPT1, AOC2, AP5S1, ARAP2, ARHGAP28, ARL8B, ARMC9, ARMCX4, ARPC5, ASPA, ATF1, ATP6V1G1, B4GALT1, B4GALT2, B4GALT7, BBS7, BFSP2, BICDL1, BMP1,
BORCS6, BPI, BRD7P3, BTN2A3P, CBL, CCDC134, CCDC25, CCDC7, CCDC93, CD36, CD44, CDC25A, CDC42BPA, CDC42BPB, CDK10, CEMIP2, CHCHD3, CHST2, CHST3, CIAPIN1, CISD1, CLDN16, CLTC, CRYBG2, CUEDC1,
CUL9, CXADR, CYTH1, CZIB, DALRD3, DCAF8, DCLK2, DDB2, DDX19A, DDX46, DHRS1, DHRS12, DIXDC1, DLEU1, DNAAF5, DNAJC12, DNAJC22, DNM2, DNMT1, DSTYK, EDEM1, EDN1, EIF1, EIF2AK1, EIF4G2,
ELOVL1, EMILIN1, EMP1, ENDOU, EPOR, ERCC6L, ERMAP, EXOSC9, FAM186A, FAM234B, FAM3C, FASTKD2, FBXO3, FBXO42, FDXR, FEV, FGF3, FKTN, FMO4, FMO6P, FOXL1, GABRG3, GATA3, GBA1LP, GDPD3,
GEMIN8, GGA2, GIPC1, GJD2, GLRA1, GNAI1, GNS, GPC1, GPR45, GRAP2, GRHPR, GSPT2, GYPB, HDAC3, HFE, HGD, HGSNAT, HIF1A, HOOK2, HTT, IBSP, ICAM1, ICMT, IDH1, IFI35,
IFT38, IL24, IL32, INTS15, JPH2, KCNH2, KDELR3, KIAA1661, KPNA3, KRT2, KRTAP5-9, LDAF1, LIMK1, LINC01565, LMCD1, LMX1B, LOC100508797, LRRC20, LRRC8E, MAF, MAP1A, MAP3K10, MAPK1IP1L, MAPKAP1, MEA1,
MED8, MED9, MFAP1, MFAP3, MINK1, MLANA, MMP11, MMP20, MPZL1, MSRA, MTHFSD, MTNR1B, NAA40, NACA2, NAGA, NALF1, NAP1L1, NDFIP1, NDRG4, NDUFB4, NIN, NKX6-1, NME1, NOL6, NPRL3,
NPY2R, NSMCE4A, NUDCD3, NUDT1, OIP5, OLFML3, OPA1, OR2H2, ORC5, OS9, OTUD7B, OXA1L, P3H1, P3H4, PAPOLG, PCNA, PDGFD, PFDN4, PFKFB2, PGAM2, PGRMC2, PIGK, PIK3CB, PIP4K2C, PKP1,
PLCG1, PLEKHA1, PLK4, PLXDC1, POFUT2, POLA1, POU3F1, PPFIA4, PPP2R5A, PPP3CB, PPT1, PRKCQ, PRPH, PRSS1, PRSS22, PRUNE2, PTPA, RABL3, RAD51, RAG2, RANBP10, RASL10A, REEP5, RGS11, RNF103,
RNF19A, RPL13, RPS20, RRAGA, SAGE1, SCAMP3, SCLY, SCMH1, SERGEF, SFRP4, SHOC2, SLC17A3, SLC18A1, SLC1A5, SLC39A1, SLC3A2, SLC4A2, SMARCA1, SMIM2, SMPDL3A, SNTB2, SORBS3, SPATA2, SPG11, SRF,
SRSF6, ST8SIA4, SUGCT, SUMO2, SYCP1, TEAD3, TENT5C, TEX13B, THNSL1, TMEM168, TMEM222, TMEM238L, TMEM43, TMEM80, TMPRSS11D, TNK2, TOLLIP, TOP3A, TP53AIP1, TPT1, TRAV8-3, TRBV10-2, TRIB1, TRMO, TROAP,
TRPC7, TTC4, TUBA3D, TUBD1, TYRO3, U2SURP, UBFD1, UBL3, UBL4A, UBXN6, UPK3A, USH1C, USP49, VASH1, VCP, VWA1, WDR59, WNT4, WSB1, WWOX, ZBTB14, ZCCHC10, ZFP36L2, ZNRF4, ZSCAN16
